Organism: Homo sapiens
Source: Enrichr library LINCS L1000 Chem Pert
Set type: genes differentially expressed after treatment with a drug or compound
Resource: https://clue.io/

Up-regulated or higher (23):
ADRA1A ARFRP1 ATF1 BAZ2A BEX4 DTNA DYNC1LI2 EPS15 FAM234B HNRNPH3 HOMER2 IL16 ITGA2B KATNA1 NPAS1 NR0B1 NR0B2 NYX OR10J1 RARB ST3GAL6 TGFB2 ZNF512B

Down-regulated or lower (14):
ALOX5AP ALPG APOC1 ASGR2 AURKA CA4 CASP6 DENR FZD7 HDAC6 MAPKAPK2 NUS1P3 PHGDH RECK

Set: CPC004 PC3 24H-pioglitazone hydrochloride-10.0
